CPC014 HCC515 6H-gr-206-10.0
Homo sapiens, Enrichr library LINCS L1000 Chem Pert

Set type: genes differentially expressed after treatment with a drug or compound
Resource: https://clue.io/

Up-regulated or higher (49):
NRIP3 HINT1 EFCAB11 KIAA0319L ECPAS CXCR5 EPAS1 TSPAN6 XK QKI PGGT1B IL2RB CACNA1D ATP6V0A1 CPD GPR85 DNASE1L2 C1orf116 SHTN1 NPTN CD8B CTR9 BCLAF1 ITGB3 GJB3
PYY EI24 FGA DDX5 ABI2 TGM2 CD4 CHML CCNC KCND3 ADRA1A INF2 LSM14A AMDHD2 FPGS CCDC93 CEP76 NCK2 ATOSB TMEM144 IGF1R TRPM3 HSPG2 DNAI2

Down-regulated or lower (41):
- HADHB (hydroxyacyl-CoA dehydrogenase trifunctional multienzyme complex subunit beta)
- ATG3 (autophagy related 3)
- IDH2 (isocitrate dehydrogenase (NADP(+)) 2)
- IDH1 (isocitrate dehydrogenase (NADP(+)) 1)
- UBE3C (ubiquitin protein ligase E3C)
- ERAP1 (endoplasmic reticulum aminopeptidase 1)
- APOA1 (apolipoprotein A1)
- C11orf71 (chromosome 11 open reading frame 71)
- CETN3 (centrin 3)
- ACRV1 (acrosomal vesicle protein 1)
- DENR (density regulated re-initiation and release factor)
- GCAT (glycine C-acetyltransferase)
- GNA15 (G protein subunit alpha 15)
- GUCY1B1 (guanylate cyclase 1 soluble subunit beta 1)
- GAPVD1 (GTPase activating protein and VPS9 domains 1)
- AREG (amphiregulin)
- CENPM (centromere protein M)
- PUM2 (pumilio RNA binding family member 2)
- XPNPEP3 (X-prolyl aminopeptidase 3)
- CALCRL (calcitonin receptor like receptor)
- ATXN7L1 (ataxin 7 like 1)
- CGREF1 (cell growth regulator with EF-hand domain 1)
- CCL22 (C-C motif chemokine ligand 22)
- DAXX (death domain associated protein)
- PRCP (prolylcarboxypeptidase)
- CGGBP1 (CGG triplet repeat binding protein 1)
- CASP10 (caspase 10)
- ATP2C1 (ATPase secretory pathway Ca2+ transporting 1)
- SGF29 (SAGA complex associated factor 29)
- ABHD5 (abhydrolase domain containing 5, lysophosphatidic acid acyltransferase)
- CD6 (CD6 molecule)
- DEPDC1 (DEP domain containing 1)
- CACNB1 (calcium voltage-gated channel auxiliary subunit beta 1)
- CYLD (CYLD lysine 63 deubiquitinase)
- ATP6V0E1 (ATPase H+ transporting V0 subunit e1)
- ATP6V0A2 (ATPase H+ transporting V0 subunit a2)
- RTN2 (reticulon 2)
- CRB1 (crumbs cell polarity complex component 1)
- CACTIN (cactin, spliceosome C complex subunit)
- DVL2 (dishevelled segment polarity protein 2)
- EXT1 (exostosin glycosyltransferase 1)
